Organism: Homo sapiens
Source: Enrichr library LINCS L1000 Chem Pert
Set type: genes differentially expressed after treatment with a drug or compound
Resource: https://clue.io/

Up-regulated or higher (85):
- GADD45B (growth arrest and DNA damage inducible beta)
- SLC2A6 (solute carrier family 2 member 6)
- PMAIP1 (phorbol-12-myristate-13-acetate-induced protein 1)
- FAS (Fas cell surface death receptor)
- ATP6V0E1 (ATPase H+ transporting V0 subunit e1)
- ATP1B1 (ATPase Na+/K+ transporting subunit beta 1)
- BLVRB (biliverdin reductase B)
- KLHL21 (kelch like family member 21)
- UXS1 (UDP-glucuronate decarboxylase 1)
- CKB (creatine kinase B)
- CHL1 (cell adhesion molecule L1 like)
- SFTPD (surfactant protein D)
- HAPLN1 (hyaluronan and proteoglycan link protein 1)
- MAOB (monoamine oxidase B)
- CXCL8 (C-X-C motif chemokine ligand 8)
- CCL2 (C-C motif chemokine ligand 2)
- KCTD12 (potassium channel tetramerization domain containing 12)
- CDKN1A (cyclin dependent kinase inhibitor 1A)
- SERPINB9 (serpin family B member 9)
- RRAD (RRAD, Ras related glycolysis inhibitor and calcium channel regulator)
- PTN (pleiotrophin)
- TNC (tenascin C)
- SELENOP (selenoprotein P)
- LRRN3 (leucine rich repeat neuronal 3)
- COLEC12 (collectin subfamily member 12)
- FOS (Fos proto-oncogene, AP-1 transcription factor subunit)
- IFI30 (IFI30 lysosomal thiol reductase)
- NR4A2 (nuclear receptor subfamily 4 group A member 2)
- SFTPB (surfactant protein B)
- SLC43A3 (solute carrier family 43 member 3)
- SLC34A2 (solute carrier family 34 member 2)
- C6orf62 (chromosome 6 open reading frame 62)
- AQP1 (aquaporin 1 (Colton blood group))
- EPHB2 (EPH receptor B2)
- SFTPA2 (surfactant protein A2)
- SLC39A8 (solute carrier family 39 member 8)
- NLRP2 (NLR family pyrin domain containing 2)
- CHRDL1 (chordin like 1)
- MT1E (metallothionein 1E)
- MIR22HG (MIR22 host gene)
- CDKN1C (cyclin dependent kinase inhibitor 1C)
- JADE2 (jade family PHD finger 2)
- CD36 (CD36 molecule (CD36 blood group))
- IL6ST (interleukin 6 cytokine family signal transducer)
- MTSS1 (MTSS I-BAR domain containing 1)
- ATF3 (activating transcription factor 3)
- EZR (ezrin)
- CEBPD (CCAAT enhancer binding protein delta)
- NFKBIA (NFKB inhibitor alpha)
- JUNB (JunB proto-oncogene, AP-1 transcription factor subunit)
- IFITM1 (interferon induced transmembrane protein 1)
- KCNJ16 (potassium inwardly rectifying channel subfamily J member 16)
- HSPA1A (heat shock protein family A (Hsp70) member 1A)
- SPP1 (secreted phosphoprotein 1)
- BAMBI (BMP and activin membrane bound inhibitor)
- SIK1 (salt inducible kinase 1)
- WFDC2 (WAP four-disulfide core domain 2)
- JUN (Jun proto-oncogene, AP-1 transcription factor subunit)
- TGFBR3 (transforming growth factor beta receptor 3)
- CD52 (CD52 molecule)
- FOLR1 (folate receptor alpha)
- CD83 (CD83 molecule)
- CYB5A (cytochrome b5 type A)
- MEOX2 (mesenchyme homeobox 2)
- KLF10 (KLF transcription factor 10)
- COTL1 (coactosin like F-actin binding protein 1)
- IER3 (immediate early response 3)
- TNFAIP3 (TNF alpha induced protein 3)
- BTG2 (BTG anti-proliferation factor 2)
- PLEKHB1 (pleckstrin homology domain containing B1)
- TNF (tumor necrosis factor)
- LPXN (leupaxin)
- MAFF (MAF bZIP transcription factor F)
- FOSB (FosB proto-oncogene, AP-1 transcription factor subunit)
- ICAM1 (intercellular adhesion molecule 1)
- TIMM17B (translocase of inner mitochondrial membrane 17B)
- IGF2BP3 (insulin like growth factor 2 mRNA binding protein 3)
- ID4 (inhibitor of DNA binding 4)
- RGS1 (regulator of G protein signaling 1)
- IFT57 (intraflagellar transport 57)
- DUSP2 (dual specificity phosphatase 2)
- SDC4 (syndecan 4)
- CXCL2 (C-X-C motif chemokine ligand 2)
- ZFP36 (ZFP36 zinc finger CCCH-type)
- DCN (decorin)

Down-regulated or lower (42):
AGR2, ANXA1, ATP2A3, CA2, CCNA2, CCNF, COL15A1, CPE, CRISP3, DNAJB1, ECM1, EPAS1, ESR1, GALNT7, GLUL, GREM1, GRIA2, GSDMB, H1-10, KRT13, KYNU, MYCN, NOTCH3, PDE10A, PI3,
PIK3R1, PRKCH, PRPF8, PRSS3, RGS5, S100A7, S100A9, S100P, SLPI, SPEN, SPOCK1, TLE1, TRD, TRDV3, WNT5A, XBP1, ZMIZ1

Gene set: LJP005 SKBR3 3H-mitoxantrone-1.11
